# PITRM1

Organism: Homo sapiens
Source: CM4AI KOLF21J CRISPRi Gene Perturbation Atlas, Harmonizome

Up-regulated genes (249):
PARP2, LOC124904411, ZNF430, TTC17, C10orf67, RERGL, MARCHF8, RPL13, PLCZ1, ZNF30, UQCC2, PNKP, SLITRK1, KCNJ15, LMOD2, HSPA8, CHRNB3, SMTNL1, DNAH10, TACR2, CDH8, FAM43B, KDM5C, CSNK2A3, GJD2,
GSC2, TAL2, LMBRD2, MAGED4, PSORS1C1, GHRH, SAMD15, TNMD, MATCAP1, IRGM, RPL23, ZNF227, PDZRN4, SERPINB2, ECM1, COG6, DDX24, NBPF10, LMX1A, GATA1, EQTN, STAP1, GUCY1A1, SERPINE1, GABRE,
CLIP2, AHSG, ADCYAP1R1, B3GALT2, ZG16, ACRBP, TMSB15C, NDST4, RAB12, ACKR2, FPR2, F10, PDZD9, RDH16, CPEB3, MRPL53, MYF6, GOLGA6L4, GOLGA6A, SRMS, FAM43A, GOLGA8K, LRRC61, MAPK1, CHURC1,
GRAPL, CD68, PAG1, GOLGA6D, LRRC38, LVRN, PLAAT4, RPS24, SYS1, PKD2L1, TNS4, GPR26, PDLIM4, PCDHB14, EPHB3, SYCP3, DMTN, ZNF443, PCDHAC2, GSC, CLCNKA, MANSC4, DNAJB6, GNLY, IGSF23,
HTR6, SIRPB1, CHCT1, ZHX1, MOCS2, KLHL38, FBXO7, GPR33, COA8, DIP2C, MARCHF4, CFAP99, DIO1, SPTBN2, CACNG2, OCSTAMP, CD44, RBM12B, TBC1D26, AP5S1, ERICH6B, APOH, MEP1A, SPCS1, PRB2,
NLRP9, MEPCE, PON1, SMAD4, GREM2, SEC61B, HYAL2, NHLH1, EBF2, TBX1, FOXD1, RGS13, PNMA6F, TREM1, PRAP1, SHBG, SOX8, FAM3B, SPRR2D, PPP1R14D, KRTAP3-1, PCDHA2, BTLA, MYLK4, SUPT4H1,
SLC11A1, SLC6A3, LYVE1, PSMD4, GBA3, TSHZ1, EIF4E1B, PPP2R5D, PLET1, ATE1, NPIPB15, BTBD16, OPTC, SFTA2, ISL1, PLPPR1, FDX1, GARIN5A, EPGN, ZBTB22, MSLN, S100B, CAV1, CPLX4, FOXRED1,
SCNN1G, GJB1, GAS2L2, RAD9B, CCN5, PLEKHA2, RECQL4, LOC124903372, RPS11, PGAM2, TCAF1, BPIFC, CFAP119, HEATR9, SOSTDC1, MAGEA3, BRF1, MRC1, PDF, GLT6D1, PTGER3, HGS, LOC124900192, RCOR3, IGFL3,
GZMM, LAMTOR5, RNF150, CIROZ, RACK1, MARCHF9, NOTCH2NLB, GNG4, LY6L, CCDC78, SKOR2, ITSN2, RHOF, SHE, KCNJ4, CACNG3, GOLGA6C, METTL18, TCAP, BRDT, CFAP74, RANBP3L, EMCN, ASCL1, CSTA,
SIRPG, SYCE1L, ASCL5, P2RX3, GK3, TFPI, ABCA8, GATA3, CLIP1, RPL27A, PLCXD3, GRIA2, TBXA2R, FAM181B, CLEC5A, LMOD3, PDYN, CCDC83, RIPPLY2, KCNE2, KAT14, RIPK3, RSPH6A, LYPD5
